CPC006 JHUEM2 6H-tyrphostin ag 1478-56.78
Homo sapiens, Enrichr library LINCS L1000 Chem Pert

Set type: genes differentially expressed after treatment with a drug or compound
Resource: https://clue.io/

Up-regulated or higher (85):
ABR ADH5 ANP32A ASMTL-AS1 ASRGL1 ATN1 BAP1 BEST2 BTC BTF3P11 C11orf71 C2CD5 C5 CALM1 CASP6 CCDC59 CCL2 CCL25 CDK10 CDK13 CDKN1C CEP164 CEP57 CEP76 CGGBP1
CLDN7 CNTN1 CORO1A CROCC CYP4A11 DCAF10 DHRS12 DLEC1 DNAH3 ECEL1 EDA EI24 ERG28 ETF1 GNAT1 GREM2 GRID2 GUF1 GULP1 HEMK1 HOMER2 IDH2 JUN MAIP1 MISP
MNAT1 MPC2 MYBL2 NR0B2 NTRK2 PLEKHH3 PLXNA1 PODXL POLR1HASP PRCP PSMA7 PWP1 RAD50 RFX1 SLC22A1 SLC27A3 SLC38A7 SNAPC3 SNHG20 SOX11 SRGN TMED10 TRIM13 TSPOAP1 UBQLN2
VAPB XPO7 ZNF839 ZNF84 ZNF93 ZNHIT1 ZNRF4 ZP2 ZPBP ZRSR2

Down-regulated or lower (66):
- COX5A (cytochrome c oxidase subunit 5A)
- IKBKE (inhibitor of nuclear factor kappa B kinase subunit epsilon)
- BTBD3 (BTB domain containing 3)
- COIL (coilin)
- HUS1 (HUS1 checkpoint clamp component)
- PUF60 (poly(U) binding splicing factor 60)
- ARHGAP6 (Rho GTPase activating protein 6)
- SFI1 (SFI1 centrin binding protein)
- CNOT4 (CCR4-NOT transcription complex subunit 4)
- FAM182B (family with sequence similarity 182 member B)
- IQCH (IQ motif containing H)
- KNOP1 (lysine rich nucleolar protein 1)
- QTRT2 (queuine tRNA-ribosyltransferase accessory subunit 2)
- OR2W1 (olfactory receptor family 2 subfamily W member 1)
- PTPN13 (protein tyrosine phosphatase non-receptor type 13)
- EMC8 (ER membrane protein complex subunit 8)
- NSUN6 (NOP2/Sun RNA methyltransferase 6)
- SH3BP5 (SH3 domain binding protein 5)
- AGRN (agrin)
- HFE (homeostatic iron regulator)
- PLGRKT (plasminogen receptor with a C-terminal lysine)
- CCDC81 (coiled-coil domain containing 81)
- PPP2R5B (protein phosphatase 2 regulatory subunit B'beta)
- FPGS (folylpolyglutamate synthase)
- OPRM1 (opioid receptor mu 1)
- PTPRC (protein tyrosine phosphatase receptor type C)
- GTF3A (general transcription factor IIIA)
- SLC30A3 (solute carrier family 30 member 3)
- DCAF11 (DDB1 and CUL4 associated factor 11)
- CD163 (CD163 molecule)
- PPP2R5C (protein phosphatase 2 regulatory subunit B'gamma)
- DDX27 (DEAD-box helicase 27)
- AAGAB (alpha and gamma adaptin binding protein)
- PPP1R12B (protein phosphatase 1 regulatory subunit 12B)
- KNG1 (kininogen 1)
- LINC01565 (long independently transcribed non-coding RNA 1565)
- IDS (iduronate 2-sulfatase)
- VAMP3 (vesicle associated membrane protein 3)
- MELK (maternal embryonic leucine zipper kinase)
- PPID (peptidylprolyl isomerase D)
- GP2 (glycoprotein 2)
- DHDDS (dehydrodolichyl diphosphate synthase subunit)
- IGHM (immunoglobulin heavy constant mu)
- YRDC (yrdC N6-threonylcarbamoyltransferase domain containing)
- COL18A1 (collagen type XVIII alpha 1 chain)
- APMAP (adipocyte plasma membrane associated protein)
- MYCBP2 (MYC binding protein 2)
- EPS8 (EGFR pathway substrate 8, signaling adaptor)
- KLHL20 (kelch like family member 20)
- AP1S1 (adaptor related protein complex 1 subunit sigma 1)
- NPBWR2 (neuropeptides B and W receptor 2)
- EML3 (EMAP like 3)
- CARMIL1 (capping protein regulator and myosin 1 linker 1)
- PPIB (peptidylprolyl isomerase B)
- DKK3 (dickkopf Wnt signaling pathway inhibitor 3)
- PPIC (peptidylprolyl isomerase C)
- DEPDC5 (DEP domain containing 5, GATOR1 subcomplex subunit)
- DNPH1 (2'-deoxynucleoside 5'-phosphate N-hydrolase 1)
- BMP3 (bone morphogenetic protein 3)
- ZFAND5 (zinc finger AN1-type containing 5)
- NRF1 (nuclear respiratory factor 1)
- ATP6V1C1 (ATPase H+ transporting V1 subunit C1)
- GAPDH (glyceraldehyde-3-phosphate dehydrogenase)
- TBPL1 (TATA-box binding protein like 1)
- DPY19L2P2 (DPY19L2 pseudogene 2)
- CAPRIN1 (cell cycle associated protein 1)
